Organism: Mus musculus
Source: Enrichr library Aging Perturbations from GEO
Set type: genes differentially expressed between older and younger samples
Resource: http://www.ncbi.nlm.nih.gov/geo/

Up-regulated or higher (312):
Ctnnb1, Hspd1, Hnrnpab, Lyz1, Clic1, Hba-a1, Glrx, Areg, Cct4, S100a13, Gpx1, Rpl28, Trim8, Hspa8, Alas2, Sgk1, Srsf9, Shisa5, Kpnb1, Bax, Rps4x, Tgfbr3, Ctsb, Prdx5, Ccnd1,
Dusp6, Pf4, Junb, Timp2, Hbb-bs, Ubxn1, Brd3, Arl8a, Cyth3, Picalm, Slc35b1, Ralbp1, Socs3, Phlda3, Clec2d, Rpl18a, Myl1, Gpi1, Sem1, H2ac13, Eif1, Prmt1, Cops9, Chmp4b, Cav1,
Ppp1r14b, H2ac21, Ubb-ps, Col5a1, Tram1, Arpc2, Phlda1, Cd81, Timp1, Atp5pd, Actn1, Emb, Cdkn1a, Atp6ap1, Rhob, Eif4ebp1, Lgals1, Col18a1, Aamp, Triobp, Med28, Tubb6, Psme1, Psat1, Glrx5,
Mdh2, Ier3, mt-Nd1, Wsb1, Lmnb1, Col3a1, Serinc1, S100a9, Btg1, Ywhab, Hgsnat, Ifi27, Ppib, S100a4, Mt1, Arglu1, mt-Atp6, Mfsd1, Npm3-ps1, Ccng1, Lipa, Arpc1b, Maged1, Emg1, Bgn,
Bst2, Nme2, Ubl3, Tuba1b, Calu, H3c13, Rpl18, Siva1, Dcn, Metrn, Pfdn5, Rps27l, Dazap2, Uba52, Klf6, Bltp3b, Cyb5b, Il33, Tmsb4x, Tgfbi, Eif4a1, Rab5if, Casc3, Mrpl52, Lmna,
Polr2g, Tmsb10, Wbp1l, Fubp3, Ddit4, Rn18s, Gabarap, Rsad2, Gm4832, Rab8b, Gm6548, Rnu6, Zfas1, Sptssa, Cavin1, Zeb1os1, Tuba1a, Pygo2, H2bc4, Cdv3, Pkm, Atp2a1, Bcas2, Prkcsh, Arg1,
Tmem200b, H2ac7, Tmem109, Tcf4, Glipr1, Fn1, F13a1, Slc4a1, Spp1, Nenf, Hbb-bt, C1qc, Reep3, Mtpn, Ywhag, Rbx1, Rps12-ps24, Pon2, Acly, Gnai2, Vapa, Arf6, Slc35e3, Zxda, H2ac12,
Plxnb2, Rps3a1, Arl1, Rnf187, Neat1, Manbal, Capns1, Rplp2, Nrp1, Gm10029, Psg23, Edf1, Aldh2, mt-Cytb, Spop, Rasa1, Unc5b, Fam162a, P4hb, Sdr39u1, Slirp, Ahnak, Rps21, Septin9, Gm7609,
Mcl1, Tubb4b, Prkar1a, Lima1, Dnajc7, Cebpb, Acta1, Fscn1, Erh, Elob, Srsf5, Cmas, Tax1bp1, Calm3, C1qb, Slc25a3, Smarcd2, Egr1, Snrpd3, Lyz2, Prdx1, Psmd13, Ccl9, Stc1, Sec61g,
Odc1, H2bc11, Elavl1, Cotl1, Atp1a1, Eif4g1, Nudt4, Ly6e, Laptm5, Mcm6, Cfp, Zmat3, Fcer1g, Anxa2, Uba6, Tmed10-ps, Rab5c, Sms-ps, Serpinh1, Eif3f, Ywhaz, Dcun1d5, Ccl7, Cox6c, Col16a1,
Gnb2, Ext1, C1qa, H1f2, Zcrb1, Pdia3, Dnajb1, Zfp263, Mdm2, Hspe1, Wasf2, Tmed9, Aebp1, Pla2g7, Arpc3, Sdc2, Bag3, Vegfd, Tap2, Dusp1, Nop53, S100a10, Apoe, Mogs, Grcc10,
Rab8a, Grina, Eef1b2, Cd63, Col1a1, H2ac10, Ftl1, mt-Co2, Ugcg, Fos, H2ac11, Krt8, Pdap1, Rtcb, Pabpc1, Npm3, H2ac22, Rpl36a, Fkbp8, Cenpb, Eef1g, Hcfc1, Rps10, Psma4, Hsp90b1,
Lman1, Hmga1, Capg, Ppp3r1, Man2a1, Maf1, Npc2, Pgk1, Csrp1, Copb2, Srp14, Plekha2

Down-regulated or lower (288):
Mif, Hdgfl2, Rpl3, Cenpa, Ranbp1, Atp6v1e1, Acadm, Pdcd2, Plp2, Ndn, Tnnc2, Eif4h, Pum3, Idh3g, Nmt1, Pitpnb, Mcm5, Sin3a, Rpl24, Psmb4, Eno3, Rpl7a, Ndufv3, Guk1, Rps9,
Antkmt, Sh3bgrl3, Rpl38, Pwwp3a, Emp2, Aplp2, Dars1, Hibadh, Emp3, Hsd17b4, Farsb, Krtcap2, Psma5, Rpl23, Rnf44, Ndufa8, Lasp1, S100a8, Utp4, Park7, Aldoa, Hsp90ab1, Exosc7, Uqcrc2, Sf3b2,
Tnnt3, Papss1, Ppic, Rab2a, Rpn2, Kif22, Ndufa10, Kcnab2, Ubb, Rpl41, Rpl32, F2r, Chchd10, Sbds, Pcbp4, Esm1, Parl, Rps16, Fbxo6, mt-Nd4, Sqstm1, Fah, Wbp2, Llgl1, Exosc1,
Scara3, Rgcc, Rps26, Ggnbp2, Klhl21, Ppm1g, Eif4a3, Xbp1, Plk1, Ckmt2, Rps2, Gnptg, Rplp1, H19, Slc2a1, Nrm, Polrmt, H2az1, Prmt2, Mrps34, Mb, Sif1, Rabggtb, Cdk2ap2, Lgals3,
Actb, Trir, Ckm, Hyal2, Cmtr1, Mmp3, Prkacb, Chchd1, Ptk2, Nrn1, Pdlim1, Rps5, Sox9, Cox5b, H2-D1, Ndufv1, Exd2, Szrd1, Pfkm, Rpl34, Mast3, Mgst3, Noa1, Anxa3, Serpinf1,
Rps13, Mrpl28, Myl2, Btf3, Pomp, Rps15, Tcap, Rps8, Alas1, Cox8b, Fntb, Ndufa9, Sema4b, Syvn1, Hspb6, Tmbim4, Lamp1, Ctsk, Adss1, Urod, Eif3i, Klhdc2, Utp11, Rpl35, Nme1,
Washc4, Des, Tfg, Ubap2, Rpl27, 2310022B05Rik, Asb2, Rhox5, Vps35, Lgi2, Ndufab1, Gm10052, Cox7a2l, B2m, Mrpl9, Mrpl17, Phc2, Nudc, Tubb5, Tmem147, Nup205, Snx24, Hnrnpc, Ampd1, Ddx47,
Msh6, Fkbp1a, Anxa5, Cox6a2, Cox6b1, Agrn, Gmds, HIST1H2AP, Cox6a1, Eif2a, Gtf2f2, Dym, Ppp3cb, Psmc4, Arln, Ppp2ca, Dap3, Ca3, Cyba, Tbca, 1110038B12Rik, Oat, Suds3, Pfkl, Phactr4,
Eif3d, Mybpc2, Vps28, Psmb1, Txndc5, Mrpl2, Pcbp1, Cd9, Qrsl1, Eef1a2, Plau, 2310033F14Rik, Hat1, Cpe, Rpl29, Pnpla2, Mvb12a, Actn3, Ndufb6, Eno1, Osbpl9, Lrp10, Ube2l3, Eef1a1, Tmbim6,
Bzw2, Tab2, Myl3, Vps37b, Hdgf, Nop56, Slc25a5, Rpl39, Rps29, Morf4l2, Atp5f1c, Cdca7, Cavin2, Atp5mc3, Cdt1, Rpl22, Bag1, Poldip2, Atp5if1, Isy1, Fam111a, Mrpl10, Got2, Uaca, Rpl3l,
Pgam2, Mfge8, Vim, Gspt1, Fhl1, Arhgap22, Prnp, Psmc2, Dhx38, Cfd, Cox4i1, Vdac1, Rps7, Pttg1ip, Cct6a, Inafm2, Hsf1, Mapre1, Erp29, Ldb1, Fth1, Lsm4, Cstb, Rpl36al, Zbtb17,
Use1, Col6a1, Nrdc, Scarf2, Rab31, Psma2, Gstp1, Apeh, Mien1, Ercc3, Mylpf, Sap30, Rsl1d1

Gene set: Mouse tumor 68 days vs 143 days GSE66414 aging:143
Study: GSE66414
